Organism: Homo sapiens
Source: Harmonizome dataset Carcinogenome Chemical Perturbation Carcinogenicity Signatures
Set type: small molecule perturbation
Association: gene-small molecule perturbation associations by differential expression of gene following small molecule perturbation
Measurement: gene expression by L1000 assay

Increased expression (8):
SNAP25, SSBP2, WIF1, CNRIP1, STMN2, SESN1, OLFM1, FIS1

Decreased expression (16):
SGK1 HMG20B RXYLT1 SNX7 HS2ST1 PWP2 THAP11 MAGEA12 FASN LOC100533997 CSAG2 NAA11 MAGEA2B NGRN MAGEA1 HNF4G

Set: CRCGN017_MCF10A.WT.HP_24H:L14
2-nitropropane 32.93 um perturbation at 24 h in MCF10A.WT.HP (Carcinogenome)
